Organism: Homo sapiens
Source: Enrichr library Sciplex Drug Perturbation Signatures 2025
Set type: genes differentially expressed after treatment with a drug or compound
Resource: https://jaspar.elixir.no/

Up-regulated or higher (499):
VGLL4 TFDP2 TM9SF4 HNRNPK PRDX4 FUT8 RERG EMB MSI2 PDE4D FAM168A DEGS2 SRP54 PRKCSH SINHCAF RPS18 ZCCHC8 ZRANB3 MLEC IMPDH1 BSG CALR DIAPH2 TMPRSS4 LIMS1
ERBB3 SPTBN1 TRIM37 PER2 TMEM117 SYT1 TOP1 CPT1A RO60 OSBPL8 ECE1 PUS7 IMMP2L LARP4B IGFBP5 TSPAN12 ZNF185 BCAS3 NUCKS1 PTPN21 SRFBP1 CHORDC1 CBR4 SSH2 STT3B
ZNF75D MTMR4 MYO1E SCCPDH POLR2B SCD WDR45 VPS45 ZMIZ1 RAB31 RPS9 COX5A SDC4 ADGRG6 THSD4 PDIA6 MKI67 CNKSR3 YWHAZ CYP20A1 KNTC1 SHISA9 PARD6B LATS2 TIAM1
SFXN2 MAST4 ABHD3 DST FXR1 RAD9A XBP1 LRP1B POU2F1 CD63 WWP2 GOLGB1 XPR1 DCAF5 STXBP4 RHPN2 BARD1 MCC TNFRSF21 MAML3 ELP2 RPS12 SETD3 LARS2 FUS
HLCS CDC25C CANX MYCBP2 ZHX2 HIF1A CLIC4 CBFA2T2 NDUFB9 N4BP3 BMP7 IRS1 RNF130 EPHA4 XRCC1 TPM4 MRPL13 MEIS1 SDK1 IMPDH2 ATXN1 SETD5 RPS4X SERINC5 SUMF1
GALNT15 GPRC5A ACTR2 PXDN NUMA1 TTLL10 TMBIM6 RPL10A SRGAP1 TACSTD2 SLC1A5 GGA2 H2AZ2 PAWR UBE2B SMARCC1 RPS24 SMURF2 RNF19A TRIQK RPLP0 VCL RPL35A SLC2A1 PCNT
SLC4A7 UBE3D SHROOM2 NARS2 TMEM131 PRKAR2A FBXW2 LARS1 RERE ESRP1 PCYOX1 SYNCRIP NEO1 RPL41 STXBP5 BASP1 FOXP1 ZNF217 ATG7 CSDE1 CTNNA1 TNRC6B SRPK1 THADA ITGAV
ECHS1 NFE2L1 ATXN7 ZKSCAN1 RTN4RL1 SSR1 APLP2 SLC7A1 MAP3K20 TRIO ATP5F1E GID8 RAVER2 NUP153 SUFU KIAA0319L SPATS2 TFRC COX8A PRKD2 PBX1 DCAF4 TET2 ADAMTS19 PIK3CB
GLG1 TPM1 FLNB TMEM248 KAZN RPS8 WIPI1 RPL12 RPS16 DYM NUSAP1 TAOK1 FBXO34 SLC25A24 PPIA D2HGDH FAM177A1 ZNF804B PRLR RPL29 JARID2 ZNF248 CTNNB1 BBX XIAP
NINL SOD2 RASGRP1 SLC25A43 RPS21 B4GALT1 TRMT2B SMG1 DENND4A ANK3 MACROD2 RBL1 PSMA7 VMP1 ILRUN STAU2 RPS19 ZMYND8 MAP2K2 TCF12 ARHGAP12 NT5C2 AURKA KLF6 RNF168
SIN3A RPL30 MUC5B TNRC18 UNK CDR2 EEF1D KDM1A XYLT1 NAV2 COBL CUTA PNKD CCDC170 ARL15 MYADM SLC38A2 SH3BP5 TRIM4 WWC1 MTR HDGF TXNIP KMT2C CDV3
DNMBP NAALADL2 HRNR SPPL3 RPL18 MRTFB CDK19 ABHD2 ARHGDIA NEDD9 HIVEP3 CELSR2 COL4A5 APRT CHCHD3 ZCCHC14 SEZ6L2 SPRED2 RPS17 KATNIP PSME1 EML4 DGCR2 UQCRH RAP1B
RPL37 ANLN SEL1L USP34 KDM5B REPS1 PLEC SLC20A2 PDXDC1 ZNF704 BCKDHB PAN3 MLXIP ZNF736 MYH9 MAP7 AKAP13 MAPKAP1 KLHDC10 RPS6 RBFOX2 LIMD1 ZSWIM6 JAK1 LITAF
MACC1 SLC25A25 NPM1 NRG3 SERPINA3 INTS2 ARHGEF3 POTEF BCAS1 TXNDC12 AGR2 MICAL3 TEX2 RPL13A OGA TFF1 FGD4 GPBP1L1 CEP78 SPOPL ATP1B1 SRSF4 SPTBN2 PRKAR1A ACTN4
HP1BP3 USP48 SLC9A8 BTBD9 JADE2 TJP1 AFF1 AREG TLK1 RPL7A ERRFI1 PCSK6 PFN1 RSL24D1 RAD51B PATJ ATP2A2 LMNA LOC102724023 MYO10 FOS TGOLN2 VWA8 BRIP1 CREBBP
GNPDA1 CERS6 RNF115 PALS1 TSEN54 UTP20 ARTN SCAPER PIGB RACK1 LY6E QSER1 WDFY3 BCL2 MUC16 NOL10 APOD ARID2 NFX1 RXRA CDC42 KRT19 SMIM14 SSH1 FAF2
CRACDL ITGA2 SLC7A2 MROH1 USP22 MIDEAS DSPP RAB3D FIGN MALRD1 PGRMC1 VPS13B PREX1 HACD3 HEATR6 MPP2 FAF1 UBE2I ACSS3 EZR AKR7A2 SGPP1 PHACTR4 KCTD20 ABI2
TPM3 RPS7 JUN ACIN1 ITPRID2 SEMA3C ABL2 HMGN1 CCDC125 RPL15 LRRC58 NPDC1 FHIT RLF TTC3 PRAG1 MAPK9 SH3D19 TUFT1 SFXN1 PPP1CB DSTN NRCAM COX6A1 TCF25
LAGE3 CAND1 KDM3A FERMT2 INPP4B CMIP LDLR HNRNPU PGR CEP112 GNGT1 NBEAL2 POGZ RPS2 UBE2E1 RABGAP1L HUWE1 PHLDB3 CD55 SGO2 CERT1 PTPRK NR4A3 TOB1 TRIP12
DSG2 PTK2 N4BP2 MAN1B1 CELSR1 ADNP RBM3 PCBP2 CPE LRRFIP1 ARFGEF2 PHF20 NCKAP5 BCLAF1 UTRN AGAP1 BCAP31 AOPEP H3-3B DEK PCNX4 ARL3 CLIC3 MTCH2

Down-regulated or lower (499):
ANKRD13C, MCU, CCDC150, MLPH, SHANK2, LPCAT1, KSR2, PCGF6, PRKCI, TGFB2, HS6ST3, RAB22A, MTG2, COPE, ZRANB1, SH3RF1, FRMD5, ERC1, YLPM1, ESYT2, BRWD3, CLINT1, LCOR, DTNA, SUMO2,
BAZ2B, MYO5C, SON, CCND1, FNBP4, SF3B3, MAD1L1, PPIG, TMED10, LARGE1, ZDHHC13, FRYL, EMP2, RNF216, WDHD1, CAB39, RNF38, AHSA1, RPS15, FBXL17, IST1, ASCC3, MAP3K3, SFMBT1, AHCTF1,
ZFR, UBAC2, DNM2, RNF139, ST3GAL2, TMF1, CYBA, GTF3C5, CDK13, ITCH, GLYR1, POLK, SPTLC2, GNB2, HECTD1, STAT6, BMPR2, TUBA1B, CHDH, DDAH1, HMGB1, OSBPL10, EXOC5, SVIL, WARS1,
LTAP1, DNAJC1, ACBD3, REEP3, SNX1, TAX1BP1, EFNA5, CTCF, KCND3, CLTC, RICTOR, AHCYL2, BTBD7, CHD9, SIPA1L3, SAPCD2, KDM6A, KPNA6, RNF121, ITGB4, MACO1, RAPGEF1, DPP8, WWP1, THRAP3,
LRPPRC, EEF2, ADAT1, GAN, NUDT3, MICU1, TANC1, USO1, ARIH1, SATB2, VDAC2, ANAPC5, JMJD1C, DNASE1L1, CAMSAP2, DDX6, ATXN7L3B, TK1, ADCY9, GATA3, MYOF, NBEA, RNF150, GOLGA8B, FNBP1L,
TRIM33, PACS2, ABR, KYNU, NAA10, BRD3, DESI2, MRPS34, RMND5B, WBP1L, USP14, ARHGEF12, CDC123, RSF1, SLC38A1, CCDC137, PTPRA, LGALS12, UBXN2A, PUM1, DIDO1, EPHA6, SSBP3, H2BC5, TBL1XR1,
HSPD1, PDZRN3, PLXDC2, DNAJC7, SEPTIN7, PPP2R5E, PNISR, NMRAL1, XPO7, PCCA, VTA1, KDM2A, ADARB1, PPIB, P4HB, VDAC1, BAZ1B, ABHD12, YWHAG, HSP90AB1, EPS8, TANC2, ASH1L, EIF3B, LHPP,
CYRIB, FNBP1, TPR, CALCR, RPS6KB1, TMEM165, UBB, HNRNPUL1, INSIG1, MKLN1, PDXK, NDUFC2, SEPHS1, TOP6BL, PLK2, PLEKHA7, LRIG1, RPL27A, DPYD, HAPSTR1, ARFGEF1, FANCA, SULF2, TMTC2, MARCHF5,
CRYBG1, ATG101, DCPH1, SNRPD2, PRKCE, SAMD12, PLD3, WDR37, USP6NL, EDC3, PABPC1, UBA2, SYNRG, PPDPF, BLTP3A, UBC, ZCCHC17, CAMSAP1, LLGL2, ZNF346, HMOX2, B2M, SCAI, NSRP1, CHD7,
LRRC59, IPO9, DHX9, TCF7L2, HDGFL3, PKM, FASTKD4, RABGAP1, RBPJ, ANP32B, ZNFX1, ZFHX3, DYNC1H1, EVL, NUP214, MYO1B, GPAA1, XPNPEP3, KRT18, KPNB1, RUSF1, ADD1, UBE2D3, LSR, PRRC2C,
TOPBP1, RPL32, ARFIP1, PPM1D, BCAS4, CUX1, GATAD2B, NOS1AP, CTSH, FGF12, SNX6, RBM4, NRBP1, RBM25, TMED8, CLEC16A, ITPR2, UVRAG, CLU, SPINT1, GLRX3, HNRNPD, CAMKMT, RNASEH1, TUBA1C,
TRA2B, TUBGCP2, UBE2M, PLCB1, SLC25A40, VPS41, EIF2AK2, BAG3, STAT1, MPRIP, RGS6, PTMA, ACTN1, VPS26A, SIPA1L1, ALCAM, TRAPPC12, TET3, ZNF821, RTN3, FZR1, SEC23IP, N4BP2L2, RNF213, DHX15,
DCAF10, ATP8B1, GTF3C2, SLC16A7, HSPB1, ATAD2B, MAP4K5, POLR2L, RNASE3, PHIP, TAF3, EIF4G3, ARID4B, PA2G4, MREG, ISG15, WWOX, PAFAH1B1, DCDC2, MEIS2, SLC52A2, SEPTIN9, TENM3, EP400, ARHGAP35,
AFF4, TRPS1, STK10, TMOD3, PLEKHA6, HDAC2, WRN, SUN1, WDR33, SMIM44, NALF1, RPS5, CHRNA5, BTRC, CCDC124, ETNK1, GMDS, TRPM7, SPATS2L, SREBF2, TPI1, RAP1GDS1, PPP6R3, NCOA3, ERH,
WDR70, RPRD2, PACSIN2, BUD23, ORAI2, CDT1, LSG1, DOCK7, IGF1R, JUP, EFTUD2, PLEKHH1, MED13L, PHLDA3, SAMD4A, BACE1, RPL18A, NPAS3, CMC2, GOLGA2, PAPOLA, UBE2Z, KTN1, SH3BGRL, NUP210,
AP2A2, UBL3, RAB21, GPS1, RUNX1, NRDC, GNA14, CD151, FLNA, PI4KB, DNM1L, INTS6, SCUBE2, NIPBL, NDUFS1, MED13, PACS1, TPD52L1, IGSF3, IL4R, GAPDH, UCP2, HELZ2, CLSTN1, HSP90AA1,
GPC6, COG6, NQO1, SNX16, ESR1, CTSD, MYO6, ROCK1, SCAMP2, ZNF148, ORC4, H3C4, RPL36AL, RAD21, ZNRF3, RBM39, ZFP90, EIF2S1, BRD10, SQSTM1, IFI27, HSCB, ADAM15, DYRK1A, ELOF1,
PTPRG, TMEM44, CDH15, NFAT5, UBL4A, DIS3L, FBXO11, PARD3B, ILF2, VPS54, AP1G1, SIDT1, TMED9, GFUS, GREB1L, RHOC, NR2F2, ATP6V0E1, CNBP, KIF2A, PTGES3, MBD5, ZCCHC2, RPS25, APBB2,
NR6A1, TYSND1, USP3, TBC1D8, ZC3H13, REV3L, MYBL1, SYTL2, ERBB4, LURAP1L, REST, KMT2E, RPL6, CSTPP1, MMP12, MAN1A1, ABCC3, TUFM, RNASE12, SPG21, RFWD3, USP32, FGF13, MDM2, EPB41L5,
MTSS1, CERS2, MACF1, EAPP, PRRC2B, NPLOC4, PRDM10, LMTK3, PKN2, KRT8, NUDC, TBC1D9, CTBP2, TRAPPC9, GPD1L, PHF3, RPL8, XPOT, MECP2, GDI2, GSE1, ZNF91, PARP14, NCOR1

Gene set: MCF7 CEP-33779 10NM 24H
